Gist-Like Tumors Etv1 Ablation GSE64608 1
Mus musculus, Enrichr library RNAseq Automatic GEO Signatures Mouse

Study: GSE64608
Set type: genes differentially expressed between conditions of a GEO RNA-seq study

Up-regulated or higher (250):
1700063K16Rik, 9330159F19Rik, Abca1, Abcc9, Abo, Ace2, Acer2, Ackr3, Acot1, Adamts4, Adgrf1, Adgrf5, Adgrl4, Adm, Aff4, Aldh1a3, Ampd3, Ang4, Anxa1, Anxa2, Anxa8, Apaf1, Apod, Areg, Arhgap42,
Armcx5, Asic3, Tat, BC100530, Bcl2l15, Bdh2, Bmp8b, Bnip3, Bpifa2, Btc, Casq2, Ccdc85a, Ccdc9b, Ccm2l, Cd200r2, Cd302, Cdkn1c, Chrm2, Cirbp, Clca4a, Clca4c-ps, Cldn4, Clec10a, Clec14a, Cngb1,
Creb3l3, Cry1, Csta1, Cwh43, Cxcl12, Cxcl5, Cyp21a1, Cyp21a2-ps, Cyp27a1, Cyyr1, Ddit4l, Dema1, Dhrs9, Diras2, Efcab8, Egfl7, Elmod1, Emcn, Enpp1, Eps8, Ereg, Errfi1, Etfbkmt, Eva1a, Fahd2a,
Fam107a, Fam177a, Fam228b, Faxdc2, Fbn2, Fer1l4, Flt1, Fst, Fyb2, Gchfr, Gclc, Gcnt2, Gcnt4, Glul, Gm10309, Gm14137, Gm3453, Gpihbp1, Gprc5a, Gprc5b, Gpsm2, Gpx3, Gria1, Grin2a, Gsdmcl-ps,
Gsta1, Gsta2, Gsta3, Gsta4, Gsta5, H3f3c, H60c, Hecw2, Hey1, Hey2, Hif3a, Hilpda, Hip1, Igf2bp1, Igfbp3, Il1rn, Il20rb, Il36b, Ippk, Iqck, Itgb6, Jcad, Kalrn, Kank3, Kcnj8,
Kcnt1, Klf15, Klhl2, Krt15, Krt36, Krt5, Krt6b, Krt84, Lama3, Lamc2, Lancl3, Lgals3, Lin7a, Lonrf3, Ly6c1, Ly6g, Ly6m, Magix, Mgp, Ms4a10, Myom1, Myrip, Myzap, Nfil3, Nhsl1,
Nipal1, Nova1, Npc1l1, Nphp3, Npnt, Npy1r, Nrip1, Nt5c2, Ntf3, Oprl1, Or51e2, Otof, Pbx1, Pcsk5, Pde9a, Peak1, Perp, Phf14, Phf21b, Phka2, Pi15, Pla1a, Plaur, Plcb4, Plek2,
Plekhs1, Plk2, Plxna4, Ppil6, Prss22, Prss27, Ptprb, Pmp22, Rab31, Rabep1, Rbm3, Rbp1, Rd3l, Rdh10, Rffl, Rgs5, Rnf183, RP24-560O24.2, S100a14, S100a16, S100a6, S100a8, S100a9, Sbsn, Scn3b,
Sema3a, Serpinb7, She, Slc10a6, Slc22a21, Slc24a1, Slc25a48, Slc2a9, Sat2, Slc43a3, Slc4a11, Slc7a11, Slc8a3, Slc9a4, Snai2, Sox17, Sox5, Sparcl1, Spef1l, Sphk1, Spon1, Sprr2a3, Sprr2d, Sprr2h, Sptssb,
Ssu2, Synpo2, Syt16, Syt8, Syt9, Sytl5, Tgfb2, Tgfbr3, Thbs1, Thrb, Thsd1, Timp4, Tm4sf1, Tmem181c-ps, Tmem252, Trim29, Trmt9b, Trpc6, Vegfa, Vsig1, Wnt9b, Zc3h6, Zfp811, Zfp968, Zkscan2

Down-regulated or lower (250):
P4ha1 Cd8a Pglyrp2 Klre1 Fetub H2-T5 H2bc6 Hcn4 Rspo3 Fam78a Hba-a2 Eomes H3c4 Ctsw Lck Gm15433 Gm12185 Nkg7 Aldob Art2a Sh3rf3 Cxcr3 Adgrl2 Gbp8 Serpina3f
Nutm1 Spata19 Rigi Adam19 Irf7 Tgtp1 Carinh H2bc4 Acap1 Baiap3 Cxcl10 Tmem169 Cd44 Cradd Il2rb Dio1 Dab1 Ifi206 Aoc1 Slco3a1 Gm10238 Khdrbs3 Tpm4 Ifi213 Ckap2
Ube2l6 Tspan13 Shc1 Tapbpl Gvin2 Arpin Insc H2-T11-ps Ifitm1 Tbx4 Gvin1 Ggcx Ifi27l2a Ptprf Cpap H2-T22 Htr5b Sertm1 Tacr1 Cfap77 Itk Plekha6 Oasl2 Ccdc69 Tcf15
Smr2l Fam178b H2-Q6 Pla2g4a Rasal3 Cxcl9 H4c9 Zfp683 Rmi2 Ifit3 Cd2 Mavs Cd8b1 Arl6ip5 H2bc13 Il12rb1 Gbp3 Klra4 Rtkn2 Herc6 Igtp Itgae Gbp10 Oas3 Aida
Bst2 Tmbim6 Slc27a2 Mycn Art2b Usp35 Rtn4r Oas2 Lax1 Plcb2 Myo1e Glt8d2 H2-Q10 Klri1 Amacr Gimap7 Sgsm2 H2-DMa Hao2 A2m Bpifb1 Gpr83 Shisa2 BC094916 H4c11
Xndc1 Phf11d Gm7592 Eif4e3 Hbb-bs Sp110 Ccdc80 Cd3e Chrnb1 Nnmt Sp100 Hsd17b13 Icam1 Layn Ifitm3 Zbp1 Samhd1 Slc15a3 Sting1 Mcm4 Sp140 Asap3 Stat1 Apol9a Cntnap1
Psmb9 Slc39a5 H2-Q7 Apol10b Pde7b Polr3b H2-Q5 Rab3ip Gbp4 Cyp2d10 Fndc7 Apol7e Tmem229a Gbp5 H2-Aa Pck1 Atp10a Nog Abcg1 H2-T3 Gm43302 Ifit3b Pimreg Gm13889 Parp11
Ifi44 Clmp Btnl1 Slc2a6 Rcn1 Pvrig Klra7 C1qtnf2 H3c15 Sult1c2 Dchs2 Isg20 Hopx Lman1l Slamf8 Sh2d2a Arhgap4 Meiosin Csprs Uros H2-T23 Apol6 Cd7 Batf3 Insrr
Rtp4 Capn3 1600014C10Rik Rai14 Hc H2-Eb2 Phf11b Nlrc5 Tmem158 Hba-a1 Il27ra Irgm2 Gbp2 Enc1 Pla2g4c Irf9 Xcr1 Adra2a H3c7 Cyp2d26 Gbp6 Dhx58 Trim12c Slc37a2 Zfp365
Tunar Ifi35 Il34 Meioc Gstm3 Clec9a Prf1 Foxj1 Hap1 Septin12 H2-T24 Ugt2b5 Trim30a Ccr10 H2-DMb1 C2 Thrsp Xkr5 Slc16a4 Sycn Apol9b Gpc2 Col9a1 Pex5l Cd209a
